Tesaglitazar
Homo sapiens, Enrichr library LINCS L1000 Chem Pert Consensus Sigs

Set type: genes differentially expressed after treatment with a drug or compound
Resource: https://maayanlab.cloud/sigcom-lincs/#/Download

Up-regulated or higher (248):
ZCCHC2, CD36, PTGES, FRYL, MRPL11, ACAT2, GNA15, F13A1, NAIP, TLE1, KIF2A, PHF10, PLEK, MRPL20, NPY1R, LAT2, ENTPD1, PLAU, CASP7, FLNB, CDC42, UGT2B17, ITGB1BP1, ADGRG2, S100A12,
EFHD2, PIK3CD, TFF1, DUSP7, UTP11, SST, IGF1, HHEX, ZNF43, NMI, S100A8, LST1, DPAGT1, ALDH1A3, RUNX3, LSM5, CSF3R, RPIA, STOML2, ELOVL6, CD40, CX3CR1, CHN1, SFPQ, SPR,
MCAM, CRK, PLIN2, FA2H, ANPEP, NOP56, TCIM, DCTPP1, S100A9, PPP2R1B, POLE3, HBD, SORL1, MRPS15, POLR1E, POLR3G, LTF, CXCL5, PGF, GCA, HMBS, MNDA, STAB1, CTPS1, SELENBP1,
KRT14, RPL39L, DUSP3, KIF18B, PLXNC1, FNBP1, JADE3, PANX1, ABHD6, SLBP, RBP1, MELK, PRPF4, LCP1, STK10, S100A4, SMAD1, AHNAK, HOXB2, ADO, SPON2, LMO2, GSTM3, CDC20, SERPING1,
G0S2, FCGR3B, SLC20A1, BAZ1A, MCM2, PPID, EGR2, MMP9, FHOD1, TRIP13, KDM5D, PLAC8, DUSP6, CIAO3, ZC3HAV1, TOP2A, ORC6, POLG2, MXRA8, CTSK, CDC42SE1, PPIF, UTP18, F2RL1, GFOD1,
COL8A2, ALCAM, PAGE4, GALNT6, PPP3CA, GINS2, SNRK, SELL, XPO1, STEAP1, FEN1, HBB, PDLIM4, AADAC, EIF5, DDX10, USP7, SDF2L1, ZNF586, REG3A, MRPL24, ADAM8, GINS1, TCP1, RPS4Y1,
HOXD1, NR4A2, DHRS9, TBC1D9, NRIP1, IL1RN, HAT1, NCF2, CDC25A, DKC1, GAL, CDCP1, RAMP1, SPON1, SORD, MYBL2, PRMT5, PTBP3, SLC30A1, OLFML2A, GALNT3, EIF3B, TRAPPC3, YTHDF1, MAP7D1,
GOLM1, PWP1, GABRE, CD93, CSRP1, FRZB, AREG, ZNF107, BHLHE40, RREB1, ITPR1, CYP4B1, ZNF544, KRT8, ARPP19, RBM47, UPP1, PDE10A, CXCL6, LYZ, LBR, DTL, WDR43, JMJD6, MAN2A1,
REG1A, ABCE1, HSPA1A, SOWAHC, EIF1AY, ISLR, DYSF, HSPE1, ACKR3, KCNAB1, AURKA, SERTAD2, RANBP6, HIC2, IL1B, ATP1A2, CKS1B, SRP72, AQP9, CPT1A, ELK3, CCP110, MAFB, SCUBE2, FCGR2A,
MDK, ABHD3, TRIM14, TACC3, ZNF217, PRKCB, RARRES2, CCND2, CD99, CDC45, CA2, PKP2, LRRFIP1, C2CD2, MCL1, PIP, SET, VRK1, CD14, FANCG, SUPV3L1, HSD11B1, MCM6

Down-regulated or lower (241):
ABCC3, ADM, AGR2, AKR1A1, AKR7A2, AKT3, ALDH3B1, ALDH6A1, AMIGO2, ANK2, AQP3, ARFIP2, ARID5B, ASCL1, ATP9A, AUTS2, BBOX1, BCL11A, BET1, BEX1, BIK, BMP6, BTG1, C7, CA11,
CADM1, CCN2, CCN3, CD44, CD58, CD9, CDH2, CDKN1A, CDKN1C, CEACAM5, CEMIP, CHAC1, CHGB, CITED2, CLCN3, CLDN10, CLIC3, COG5, COG7, COL1A2, COL4A3, COPE, CPM, CREB3L2, CRISP3,
CTSA, CUBN, CYFIP2, DAB2, DDAH1, DDR2, DEPP1, DIPK1A, DLK1, DPYSL2, DPYSL4, DSP, DXO, DYNLT3, E2F2, EIF3H, EPHX1, EPS8L2, EXT1, FBLN5, FGB, FGF9, FGG, FHL1, FMO2,
FOLR1, FOXC1, FOXG1, FZD6, GABRP, GAPDH, GAS1, GATA6, GBP2, GPNMB, GSTA1, HEG1, HS3ST3A1, HSD17B11, HSPB6, HTRA1, ID1, ID2, ID4, IDO1, IFITM1, IGFBP5, IKBKE, IL2RG, IL7R,
JAM2, KDELR1, KDELR3, KLF2, LAPTM4B, LETMD1, LGALS3BP, LOX, LTA4H, LTBP1, LY96, LYN, MAGEA3, MAGEA6, MAGED1, MAP2, MFGE8, MGP, MINK1, MMP1, MMP12, MUC5B, MYL6B, MYOF, NAV2,
NCAM1, NDNF, NDRG1, NEBL, NEDD9, NOP53, NPIPA1, NPR3, NR1H2, NRN1, NRXN2, NUDT9, NUPR1, P3H2, PAM, PAMR1, PAPSS2, PCYOX1, PDGFRA, PDZK1IP1, PEG10, PERP, PFKL, PGGHG, PGM3,
PHACTR2, PKM, PLAGL1, PLCB4, PLPP2, PLPP3, PMM1, PNMA2, PNRC1, PODXL, PPL, PPP1R15A, PRELP, PROM1, PRR7, PRSS12, PTCH1, PTN, PTX3, RABAC1, RABGAP1, RAP2A, RASGRP1, RBM34, RBP4,
RGS4, RHOBTB3, RIMBP2, RNH1, ROPN1B, RPL36, RRAS, RTL8C, SASH1, SCAND1, SCD, SCNN1A, SERPINA5, SERPINB5, SFRP1, SFTPA2, SFXN3, SGCE, SH3YL1, SIRT3, SLC1A1, SLC26A2, SLC27A2, SLPI, SNAP25,
SOD3, SORBS2, SPINK1, SRC, SSR4, STC2, SUSD4, SV2A, SYT1, SYT17, TALDO1, TECR, TGM2, TLE4, TM4SF1, TMEM214, TMEM255A, TMEM59, TMSB15A, TNFRSF11B, TNFSF10, TNNC1, TNS3, TOX, TOX3,
TPP1, TREM1, TSG101, TUBA1A, VLDLR, VNN1, VRK3, VSNL1, WEE1, WNT5A, YIPF5, ZC2HC1A, ZIC1, ZNF277, ZNF33B, ZNF580
